Gene set: RPL3
Species: Homo sapiens
Database: Harmonizome dataset CM4AI KOLF21J CRISPRi Gene Perturbation Atlas
Description: ribosomal protein L3. Ribosomes, the complexes that catalyze protein synthesis, consist of a small 40S subunit and a large 60S subunit. Together these subunits are composed of 4 RNA species and approximately 80 structurally distinct proteins. This gene encodes a ribosomal protein that is a component of the 60S subunit. The protein belongs to the L3P family of ribosomal proteins and it is located in the cytoplasm. The protein can bind to the HIV-1 TAR mRNA, and it has been suggested that the protein contributes to tat-mediated transactivation. This gene is co-transcribed with several small nucleolar RNA genes, which are located in several of this gene's introns. Alternate transcriptional splice variants, encoding different isoforms, have been characterized. As is typical for genes encoding ribosomal proteins, there are multiple processed pseudogenes of this gene dispersed through the genome. [provided by RefSeq, Jul 2008] (NCBI Entrez Gene Database, 6122)
Set type: gene perturbation
Association: gene-gene perturbation associations by differential expression of gene A following perturbation of gene B
Measurement: gene expression by RNA-seq

Increased expression (342):
TTK, FOXI3, CYP4X1, MSX2, PRRG2, CLC, GALK1, RALGPS2, SLC25A6, FZD9, ASPNAT, RPS3, GEM, MYB, GTF2E2, ADAM8, SLC2A9, GSG1L, RPL3, MRPS26, SIK1, ZNF879, SNPH, INSYN2B, POU5F2,
CASR, UQCRHL, GNMT, ARHGAP30, DDX5, NCF2, DCDC2, TDRD6, ZNF658, MED16, KHNYN, EIF3I, CFD, MRPL22, RAD54L2, MLKL, LIPT1, SLC38A2, MED9, PSMA5, CSMD3, PLPPR4, H3-3B, GYPE, PITPNM3,
SPAAR, HJV, FNDC11, PAPPA2, CCNP, MEIOSIN, DNAAF6, TAS2R10, CACNA1F, BMP8B, TNNI1, HES7, CCDC9B, SELENOW, DDT, MRPL53, DRICH1, OPRD1, VSTM2A, DNAI7, GHRL, KCNJ9, SIKE1, SLC15A5, SNTB2,
SPINT3, CD63, CRIP2, TAF1B, PHYHIPL, C16orf86, TMEM82, GMNC, CRYGB, H4C11, OXT, TAS2R13, UPF1, IFT70B, OCM2, ZNF324, GLRA3, RFPL2, RFPL3, H2AC11, TRPV3, CA3, KNSTRN, GADL1, GNAT3,
EIF5A, ZSCAN25, SHISA2, TNS4, LCN15, BMP2, MAP3K4-AS1, TAS1R1, GIPR, STARD6, SF3B6, FMO5, SRGN, STK25, C1QL3, ZAN, TIFA, INAFM1, KCNAB1, NPNT, GRID1, LRRC73, GDF6, PRB3, VASN,
ASB9, MASP2, RPSA, XKR7, BAALC, NEURL3, PICALM, GPSM1, LAMTOR1, CNTN5, BEST3, CXCL16, CYP3A7, TOR3A, FAAH, RASL10A, YTHDC2, CDH6, PROKR1, AP5S1, HPCAL4, ADGRE5, SLC7A11, DUXB, DDB1,
SLC16A14, H2AC21, FAM3B, MOSPD3, ZNF77, ELOVL2, SEMA4A, AANAT, PYDC1, ITK, ZNF726, C1orf87, RHOXF2, ARC, KLHL31, OAS3, SLC35D3, CAPN13, ORC6, MAGEB17, ANKRD61, DGCR6, CYP2A6, MIEF2, GOLGA6C,
RPL8, EEF1D, FBP2, CD52, NPHS2, MBP, CDH18, CD248, HUS1B, TRIM54, CXCR2, ETNPPL, TCEANC, KPNA1, GNG3, OR3A3, TBPL2, NEK2, UBE2D4, EBF4, GAL3ST4, KCNK9, KRTAP5-11, CALCRL, CLIC5,
GRIN1, OR56A3, CNPPD1, FAM209B, DRD3, PRR23A, CDK2AP2, MYH7B, CYTH2, TRIM7, EFCC1, LDLRAD2, SNRPD1, ADAP1, SERPINB8, KCNA7, ABI3, CASQ2, LAMB4, MAP10, TTC24, CLEC4A, ISYNA1, ADGRD1, ANP32B,
UFSP1, GRIN3A, FBXO48, PCDHA11, SAMD5, ABCB1, MAOB, CRYBA4, CD200R1, RBM22, GFRAL, NRP1, INPP1, GPR62, ZNF835, PTGS1, CREB5, LANCL3, PRELID1, IL18BP, NTNG2, HARBI1, IFITM10, INPP5J, NOL10,
FOXO6, PSMA4, PSMA2, AGBL1, AGBL2, SPATC1L, SPINT4, GRM2, CPLX1, RAC2, OVCH1, AIPL1, TP53INP2, EPHB3, NR4A3, TECTA, DGKA, ST8SIA4, PRSS27, SNAI1, HRK, EBI3, OR2H2, ASAH2, FGF18,
DAND5, NUTM2E, NTSR1, RAB3IL1, PDGFRL, RGN, MAPK11, REEP3, AQP1, C5AR1, RNF222, SLC51B, KHDC4, SS18, GEMIN5, ATP5MF, MRPS33, TFIP11, ARRDC3, IFITM1, KRT8, STOML2, RNF181, RPL30, STARD3,
DDX50, TLE5, CDON, FOXM1, MCUR1, MRPS21, PRKCSH, IGF2BP1, NPW, SRCAP, TMEM154, TNFSF9, CFAP70, SPATA17, FAM3A, CDKL4, TNFRSF13C, C22orf23, TEX2, ZDHHC12, RAB5B, PINK1, GEMIN4, ZDHHC24, TSC22D3,
APOM, LLGL1, GSDMD, PDGFB, ANKRD18A, PLPP2, KIF16B, CENPV, FTH1, KIF20A, NBPF15, DCAF15, TERF1, NUDT11, PSMD8, RPS5, TXLNG

Decreased expression (177):
SPDYE2, OSTF1, ZNF805, ARHGAP12, BAP1, MRI1, CFAP221, RFC3, GEMIN7, RNF212, FAABTP, PZP, NR2C2AP, NFS1, BAG3, SCAMP4, RIPPLY3, ZNF484, ZNF7, DNAAF4, ALDH16A1, FBXW5, TNFAIP2, ATP6V1E2, NEGR1,
SLC22A17, XRCC4, COCH, GPATCH3, CD302, GPKOW, DRC4, TADA2A, DYNC1LI1, ADK, TFPI2, OLFM3, KTN1, OGDHL, NPM3, GPN2, CYB561D1, ZNF462, SIRAL1, SMARCD3, SIRT4, ZNF181, WWTR1, SLC39A13, DICER1,
PPWD1, DPEP1, RELL2, ABCC2, LSM11, HTR3A, PPP2R2A, ACYP2, ARID1A, PDE4A, BTBD6, PRORP, CAVIN3, ADSS1, SLC66A1, TRMT9B, H2AC16, IL6ST-DT, FRMD4A, CFAP52, SAMD13, ZNF580, PIGQ, SPSB3, SLC8B1,
ATP13A1, HYI, C5orf58, AGA, TMEM234, HCN3, LECT2, PRR15, C3, DENND3, HINT3, GCNT7, NXNL2, ANKRD6, GHDC, ZNF655, MATN2, DPEP3, SSUH2, CCDC7, CAV2, MPZL3, KLF9, FAM78B, ACVR2A,
GET4, HPD, SIGIRR, GOLGA8B, SHANK1, ZNF213, PAH, ZNF496, ATP10D, PLAC8, LRRC4, B3GAT1, RBM27, PRDM5, EGR1, CLDND2, ELN, MSH4, CAMK2N2, ZC2HC1A, MYO1F, CCDC160, VIPR2, VIPR1, GPRC5B,
POLRMT, NATD1, VMAC, NAA40, PRAM1, PAQR8, ZNF536, MET, DKK3, ERC2, FAR1, KIAA0040, NUCLEOLIN, SFI1, RPS6KC1, DNAJC4, SMIM29, STK17A, RHBDL2, KIAA1217, CCL26, IL17RD, AFDN, FUBP1, UBE2K,
ERICH2, TSLIG2, BTF3L4, UGGT1, ETFDH, FUNDC1, FAM81A, TSPYL5, C2orf68, MYO1B, GATD1, ARG2, TRAPPC2, PPP2R3B, SYNCRIP, GALNT10, UGT8, MED15, CHPF, CMTR1, ZNF724, PPP1R7, CBR4, TTN, UBE3D,
H1-4, GLRA2
